Set: Baeomycesic-Acid
Species: Homo sapiens
Database: Enrichr library LINCS L1000 Chem Pert Consensus Sigs
Set type: genes differentially expressed after treatment with a drug or compound
Resource: https://maayanlab.cloud/sigcom-lincs/#/Download

Up-regulated or higher (247):
ABCB7 ABCC1 ACAT2 ACOT9 ADGRG2 ALOX15B APOBEC3A AQP3 ARF3 ARG2 ARNT2 ATP6V1D AURKAIP1 BASP1 BCAM BCAS3 BEX3 BMP2 BPIFA1 BTBD2 C2CD5 CA12 CALML3 CDH6 CDK18
CDK2AP1 CDK4 CEACAM6 CEMIP CHAC1 CHN1 CHST15 CNPY3 COPS7A COXFA4L2 CREBL2 CRISP3 CRNN CRYBG1 CSF2RB CSGALNACT1 CSTA CTBP2 CTSE CXCL11 CXCL14 CXCL9 CYB561 CYP26A1 CYTL1
DCK DCLK1 DDX11 DGKZ DKK1 DNAJA3 DNMT3B DRG1 EEF1AKMT3 EIF3B EPHX3 FABP7 FAM13A FARP1 FGF4 FKBP10 FOSL2 FOXG1 FOXM1 FUT1 FXYD2 G6PD GALNT14 GCH1 GLS
GNAS GPX3 GRWD1 GSPT2 GTF3A GUCY1A1 GYS1 HACD1 HCFC1R1 HLA-DQA1 HMGN3 IFRD2 IL1RN ISL1 JCHAIN KCNJ15 KCNS3 KDM5D KIT KLHL9 KRT13 KRT14 KRT16 KRT5 KRT6A
KRT6B LDOC1 LILRA2 LIN28A LIN7A LOX LPAR6 LYPD1 LYPD3 LYZ METTL1 METTL9 MGRN1 MID1IP1 MLF2 MORF4L1 MSLN MSRB1 MTCL1 MUC5AC NAV2 NELL2 NEO1 NFE2L3 NISCH
NLRP2 NME4 NOP2 NPR1 NPTX2 NPY NRIP1 NSDHL NUDT15 OGFRL1 OIP5 OLFML2A OS9 P3H2 PACSIN2 PAN2 PARVB PCLO PDGFD PDLIM2 PF4 PFKM PFN2 PGD PGF
PHB2 PHC1 PI3 PITX1 PKD2 PKM PKP1 PLAC8 PLBD1 PLEKHA5 PLK2 PLS3 PMM2 PNMA2 POLR2I POPDC3 PPL PPP1R3C PRMT1 PRPF4 PRR7 PRUNE2 PSCA PSMD10 PTGES
PTP4A3 PTPA PTPN3 PVALB PXDN QDPR QPCT RAD23B RBM47 RCBTB2 RELB RETREG1 RGS5 RHCG RIPK4 RIPOR2 RTN2 S100A12 S100A2 S100A7 S100A8 S100A9 SCAND1 SCML1 SCO2
SEZ6L2 SFN SH3TC1 SIX2 SLC25A6 SLC2A5 SLC37A4 SLC6A8 SLC7A8 SLCO4C1 SMAD1 SMPDL3A SOCS1 SORBS3 SPATA20 SPINK5 SPRR1A SPRR1B SPRR3 STC2 STUB1 SUV39H1 TBX2 TEAD4 TFEC
TGFB1 TIAM1 TLR4 TM2D3 TM9SF3 TMPRSS11E TNFAIP2 TNFRSF11B TNFRSF9 TRAF3IP2 TRIM29 TWIST1 TXNDC9 UNC13B VCAM1 WDTC1 XPO7 YTHDF1 YWHAE ZBTB18 ZNF512B ZNF91

Down-regulated or lower (246):
BCHE, RNASE1, RPS6KA2, RO60, IGF1, LLGL2, FILIP1L, SPINK1, LIPG, ZKSCAN1, COL14A1, TGM2, MGST3, ACKR3, DIO1, C1S, KLHL27, IER5, NR2F1, RTN3, CEACAM1, APOD, THBS2, OGN, MAOB,
ARHGEF40, RPS6KA5, JAM2, PDZRN3, MGP, CD14, CREB3L2, HS3ST1, OLFM4, MATN2, MT1E, CLIC4, SNRPD1, LPXN, SCGB2A1, ANO1, HAT1, EIF4A3, AOC3, GREM1, DENND4C, C1R, UBE2H, AKAP12, IGFBP5,
CAMK2N1, GATA6, TGIF1, F2RL1, RHOBTB3, ACTA2, ISLR, WLS, SCGB2A2, NCAM1, CXCL8, EPN2, SP110, ZIC1, TUBB6, CES1, IQGAP2, ARAP2, GSDMB, HOPX, FABP4, ADIPOQ, SFRP4, FAM107A, SLC39A8,
RELN, JPT1, FOXO1, PDGFRA, ASRGL1, NEBL, AEBP1, RAB33A, VCAN, PID1, DCN, KRT7, KLF9, PTGDS, FMOD, MAPT, ITM2A, ALOX5AP, TMEM267, CLEC11A, SPON1, HSD17B6, SKAP2, CDC20, OSR2,
CDH5, LGALS1, GREB1, SERPINF1, ATP1A2, SHTN1, FEZ1, CCN2, CFD, SCRG1, CPM, CAB39, FABP1, PDIA4, AHNAK, RALGPS2, CLCA1, GAS1, ABLIM1, TPM4, C3, DPYSL3, RGCC, VWF, NAV3,
CRK, TRPS1, SERPINA3, SLC12A2, AK4, ITM2C, CHIC2, LGALS4, LTBP2, TMEM14B, ECI2, RAB11FIP1, CFH, RBP1, ATXN1, DSP, KIF1A, PLP1, ANKRD11, RHOC, FXYD6, SMAD5, SRPX, FBLN5, ELAVL1,
CALHM2, P2RX5, WSB1, MAOA, THBS1, PEG3, TAB2, NHERF1, PTPN2, F3, ABCA8, PTPRN2, TSPAN5, SCGB1D2, PLS1, SLC39A6, NUP85, KLF6, CAV2, MYH11, AREG, EPCAM, CLIC5, SOX10, AGR2,
SLC6A1, TCAF1, MT1F, SYT1, GOLM1, ENC1, TFF3, COL15A1, SERPINA5, ALDH1A3, WWTR1, PTGIS, MDK, ATP6V1H, TCF21, CHRDL1, TGFBR3, QKI, ACTG2, TCIM, HSD11B1, FCGBP, SERPING1, TACC1, SLC4A4,
GPM6A, MAGEA3, SCD5, MBD2, TUBB2A, DDHD2, PCK1, AQP1, DOCK9, BAG2, S100B, PMP22, PALMD, BPHL, ADH1B, SPON2, PMP2, HEPH, PLAT, TAOK3, F2R, DLK1, MT1M, LAMP5, COL16A1,
INHBA, CAST, WDR7, DAAM1, CFI, TXNIP, PLSCR4, IFI27, SFRP1, PLA2G2A, STK17A, GTF2B, G0S2, SPARCL1, EGR2, IFI6, C4BPA, AZGP1, C7, ZCCHC24, CDO1
